Set: GSE155031_6_v_2_dextran_human
Species: Homo sapiens
Database: Harmonizome dataset RummaGEO Drug Perturbation Signatures
Description: control copper replicate cell line sh sy5y untreated (4h) neuroblastoma vs tepa+ifn treated replicate cell line sh sy5y 24 hours neuroblastoma (RummaGEO, )
Study: GSE155031
Link: https://rummageo.com/term-search?q=GSE155031
Set type: drug perturbation
Association: gene-drug perturbation associations by differential expression of gene following drug perturbation
Measurement: gene expression by RNA-seq

Increased expression (870):
INPP1, SHFL, PNPLA4, RRS1, GOLM1, STMN4, SEPHS2, APOBEC3C, PHC1, FANCF, AGPAT4, NOD2, CA13, TEP1, TRAPPC3, SMAD9, CTSK, CA12, MTUS1, SIAH2, HLA-DRB3, STAC, ISY1-RAB43, UBAC2, TXNL4B,
DNAI1, PRPF3, CEP126, TEX2, SIRT5, EEF2K, SPATS2L, DCP1B, ENKUR, DGLUCY, RARB, IRF1, IGBP1, PATL2, NRP2, WARS1, YARS1, LEFTY1, CREBRF, SLC13A4, DDO, SEC14L2, POGZ, INPP4A, STAT3,
JADE2, DDX60, OR6J1, CLIC2, HSBP1L1, MKRN1, EDA2R, FBXO6, ERP29, ZNF485, OTUB2, STARD8, GATAD1, ENTHD1, GRK5, NRP1, NOL4, MTHFD1L, CPAMD8, FNBP1, TTF2, SLC39A10, OPTN, USP30, SLC1A4,
CSAG3, TMEM253, DHX33, FRAS1, ETV6, KARS1, SULT1C4, GDPD1, PSMA7, DDB2, BATF2, PRUNE1, MX1, YY1AP1, SERINC4, ARSJ, MLLT3, IFNW1, GIMAP2, RHEBL1, DPAGT1, TMEM158, ZNF490, ATXN7L1, RHOBTB1,
FLRT3, NSD1, PRKCQ, SFXN4, PCCA, ABHD2, TBX3, SEC14L3, NAMPT, PTH2R, LMO4, EYA4, RET, HLA-DOB, EPG5, ZNF236, HRK, EIF2AK2, SLC38A8, SNX19, SFRP1, SHISA5, NRN1, HLA-A, DDX60L,
MLKL, ADPGK, TBX4, CFHR5, CARD8, CIITA, THSD7B, CSF1, SUPT7L, IL18BP, SSPN, ANXA10, RIMBP2, FASN, ADM, SAMD9L, ZNFX1, GREM2, CNNM1, PLAAT3, PLAAT2, CXCL9, PIK3AP1, XBP1, IFITM3,
EIF2AK4, C9orf85, TNFRSF14, MYH7, APOL4, QNG1, CD68, RNF19B, EPB41L4A, ADGRE1, DES, APOBEC3F, TRIM25, EARS2, INHBE, TRIM66, PARD3, XRN1, TESK2, MYH3, PTTG2, RSAD2, CXCL16, TVP23A, CXorf38,
PDCD1LG2, BDNF, KCNJ8, SPTLC2, LAP3, CYP21A2, IFIT2, CYP4V2, SOX5, VGLL4, DPT, ZNF250, DPYD, MBD5, LAYN, GBX1, GDF10, ARMCX2, TMCO4, RAD52, ID1, ST7L, MXRA5, EXOC1L, CD47,
LAMP3, HLA-DMA, SLC22A5, ADAM21, FGL1, YEATS2, THSD1, SH3TC2, AIFM1, CUX2, GBX2, GCC1, SPZ1, C19orf12, SLC25A20, PLEKHA4, SPTA1, SMTNL1, CDC26, SLC17A8, NMI, COPA, DOCK9, FBXW10B, IL7,
ATP2B4, C22orf39, CFLAR, HAPLN3, BTBD8, CX3CL1, PCDHA12, KLHDC7B, STARD5, LRP1B, SIDT1, NOD1, ACTA1, TAC3, CDC42SE1, MANSC1, SCPEP1, ITGA10, PML, CARD16, HLA-DPA1, CCSER1, DEPTOR, HAO1, NECTIN4,
SLC7A2, CCSAP, MAP7, ARMH3, RASGRP3, PNPT1, SLIT2, IRAK2, N4BP2L1, PTN, BCO1, MYH15, PMP22, APOL2, RILPL2, SYTL3, RBP3, ATP6V0A1, PSMB8, LRRC37B, SLC30A8, DCC, STAT5A, FGF14, LZTS1,
SPOP, SAMD9, POMK, TMT1A, S1PR3, PMAIP1, RNF144B, HAS2, IDO1, LETMD1, MAT1A, APOL3, A2M, SMAD6, LTAP1, UBFD1, TRERF1, SLC35D3, SH3BGRL, MAP3K5, CFI, TMEM116, FRMD4B, FAM111A, OAS1,
BEND7, PODXL, HEG1, HAND1, VIPAS39, DHX58, WSCD2, SETD5, ANXA4, ANO4, ALPK2, LCN9, H4C15, ZSCAN20, PLA2G4C, C15orf40, IFIH1, ABCB1, COX10, SLC4A5, PDIA6, CCDC194, ATP10D, CNPY2, C4B_2,
TERF2, SLC37A1, DYNC1H1, CASP4, CA8, GLIPR1L1, TRIM69, GBP4, PLEKHA2, IL10RB, LINC02610, TVP23C-CDRT4, THEMIS2, BLTP3A, MVP, FAR2, LHX8, HSCB, RIPOR2, STX16, LRATD1, ATL1, ADAR, STPG1, DISP1,
COL22A1, FRY, ZNF343, TDRD7, SCN2A, ZCCHC2, PCLO, GRIK4, PLEKHH1, UBASH3B, GBP1, PRICKLE1, TRIM16, POPDC1, PCYOX1L, STX17, IFI44, HNF4G, DQX1, GAS1, AGBL2, ACTA2, UVSSA, SSTR2, CDKN2A,
NIPAL3, SLC7A14, HLA-DRA, INO80, RGS8, MMP14, IFI6, RAPGEF4, LMAN2L, COA7, FGF1, GPM6B, DRAM1, LRRC23, ABCC5, TNFRSF1B, LRRC37A3, TIGAR, IRF2, TMX4, ABHD6, HIVEP1, TBX19, PLXNC1, FLII,
CYSLTR2, MUSK, RCL1, HLA-C, UTP14A, MAP2K5, C4A, TBC1D9, PTCH1, ERAP1, TRIM6-TRIM34, DENND5A, ICAM1, TLE4, USP18, CIAO1, CMPK2, TTC8, DIPK1A, CFAP53, APTX, LDLRAD4, DNAH10, MS4A4E, HMCN2,
CEBPB, LSM2, FCMR, IFITM1, MYT1, KIF13B, B2M, NFKB1, ECM2, NYAP2, SMARCA2, CASP7, KICS2, SLC39A14, C1R, SERPING1, LRP2, CKS1B, IFI30, PARP9, STAT1, KCNN3, METTL3, S100P, RUNX1,
MED13L, COA6, NUDT7, RUFY4, ADRA1A, TRIM5, HLA-DMB, OAS2, WDR27, IRF9, HERPUD1, CALCOCO2, CRTAP, PPARA, NUB1, UBE2L6, ZCWPW1, KALRN, ITK, STN1, TRANK1, GPR179, FAN1, AK2, CADPS2,
ZDHHC14, SNTG1, IKZF4, ANGPTL1, GBP5, GSAP, PSME2, BATF3, ZKSCAN2, PARP10, SHROOM3, FMN2, IL32, ACVR1, HERC6, CXCL11, NUDT16, WNT5A, SNX25, ISG20, PARP14, SMG7, CTSS, MANBA, SAMHD1,
ACP3, MPPE1, SDCCAG8, GP5, MX2, ADAMTS6, TNNC1, ACSS1, PSME1, S100PBP, CEACAM1, GMPR, SLC38A1, HELB, MID1IP1, GPX8, TIMMDC1, TLCD2, TCP11L2, FAM161B, RALGAPA2, IGFBP5, CLDN23, SYNE2, IKZF1,
ELMOD3, ANKFY1, SART3, AKAP14, SUGP2, ASCL1, ADRA2A, PLEKHB1, GALM, SPATA13, BST2, IFIT1B, PLCH1, L3MBTL4, ACOT13, PATL1, POLH, ZSCAN5B, IFIT3, MEF2C, HERC5, SPATA18, FAT4, PSMA6, CMBL,
ACSL5, DUSP4, ALPK1, CAPN3, MDN1, STON2, ADAMTS9, H2BC5, IL22RA1, FRRS1, NSUN4, LDB2, UBA7, SHISAL1, POLR3GL, CNIH3, H1-0, TTC9C, IFIT1, ATP10A, MOB3C, OR9Q1, CTAGE15, SLITRK3, PARP4,
DDX25, APOBEC3G, CLVS1, ASS1, BFAR, MAOB, HNRNPC, RCN1, FN1, CASP8, PNKD, RNF13, MITF, VPS13D, DPH5, IFI27, TNFRSF10B, SPSB1, MYRIP, UBR4, KIAA0319L, MORC2, FLT3LG, IL20RA, SQOR,
TOX4, ATIC, HLA-F, HERC1, IL15, C2orf68, APOLD1, CTSO, NMNAT2, SRGAP2, NIBAN1, TXNDC11, SP140L, NLGN4X, LURAP1L, STC2, RUMY3, PEAK1, IFI35, GALNT12, GBP2, SLC8A1, PDE4DIP, PGC, ENOX1,
CRYBG1, RNF114, PLAAT4, NLRC5, DPYS, TAPBPL, GALNT10, ZNF462, PAAF1, MYCBP2, SMIM14, RIGI, ARHGEF28, TLR3, LGALS9, TMEM81, CYFIP2, EIF2B2, BCL6, APOB, ZBTB40, MAX, BTN3A2, LCP2, C2CD2,
STYXL1, PAFAH2, PSMB9, C1S, PXMP2, CASP1, EDNRA, SPATA1, DOCK10, ACP5, LRRC17, FANCC, BTN3A3, PHF21A, KCNMA1, BTN3A1, HLA-E, IL23A, GUCA1B, IFI44L, VWA3B, SYNE1, TMEM229B, DYNC1I1, SFMBT2,
FRAT2, GIGYF2, LGALS12, AGPAT3, RABEPK, SLC41A1, RELN, AKAP3, GLDN, SCML4, MAGEA2, CHD6, GALK2, NPC1, AMPH, AFF1, SP100, GCNT4, CYTL1, OSMR, HECTD4, PSPH, GARNL3, TRIM56, TGIF1,
KAT6B, LPCAT1, TRIM38, MEIG1, JAK2, OASL, SORBS1, DDIT3, MOCOS, CCBE1, GUCA1C, LYPD5, RAB27A, C4orf33, PLSCR1, SOCS3, C1orf87, TRMT44, AP3S2, LARS2, FBXW8, SLC2A12, GNPDA1, AMOT, TAPBP,
SMARCAL1, TRIM22, BACE1, NPTX2, RTP4, APOL6, OAS3, AJUBA, SLC15A3, TMEM200A, PATJ, LRRTM2, CETP, CD274, BTG2, C6orf89, IZUMO1, NFS1, FBXO32, KIAA0040, HLA-B, TENT5C, TAS2R3, ZMAT4, TLDC2,
H2AC6, WHAMM, CSAG2, PTGFR, KDM4A, H3C7, NEK9, THSD4, CBR3, USP42, TANGO6, ERP27, SOCS1, GSTK1, CFH, LRCH2, DZANK1, DTX3L, ANO2, PPM1K, KLHL3, PROX2, UGT3A2, ERAP2, ZKSCAN5,
TRAPPC4, ATF3, GANC, DDR2, RNF213, NTNG2, SIX1, TXNIP, ERVK3-1, CYP2J2, HUWE1, APOL1, ALDH1L2, C11orf16, IFIT5, TRIM21, HMX1, OPALIN, ALPK3, SMIM11, IL15RA, ASNS, NCOA2, AOX1, GFRAL,
FZD5, GON4L, ZNF438, VCAN, ABCC9, EBF3, COX15, SLC28A3, CD74, ZNF460, GLE1, ASPHD2, DIS3L, FGGY, RAB29, ULBP1, ELP3, DHFR2, IL12A, HELZ2, CMTR1, IFI16, MPPED2, SLC4A8, TOB1,
JAG1, PCNX2, KANSL3, FOXP1, MEGF11, TMEM268, BICRAL, TMEM187, SAFB2, GLRX, DYNLT1, MICB, STAT2, XAF1, DIO2, ZC3HAV1, ATP7A, MPP2, LNPEP, C3orf62, GRAMD2A, IRF8, SLC25A12, TRIM14, MDGA1,
TAF4B, CFB, FYCO1, NBAS, PIGV, WDFY1, HSD17B6, CNNM2, MORC1, SERINC5, PDGFRL, ZNF558, KCNIP4, MYD88, ZNF333, STK32A, BCL2L13, TRAFD1, CAVIN2, IL12RB2

Decreased expression (400):
ABTB3, ACBD6, ACO1, ACOT12, ACTG1, ADAM12, ADAMTS12, ADGRA3, ADI1, AGO2, AHRR, AIF1L, AMOTL1, AMPD3, ANKH, ANO3, ANOS1, APCDD1L, APLNR, ARB2A, ARHGAP19, ARHGAP20, ARMC9, ARMCX5, ASPNAT,
ATP1B2, ATP6V1G2, AUTS2, AXIN2, BACH2, BAG1, BCL2, BEX2, BHLHE40, BMP2, BMP3, BPHL, BRINP1, C11orf21, C1orf198, C1QTNF9, CA10, CACNA2D3, CALCB, CAPN2, CAPN6, CASP3, CBLN2, CCDC3, CCDC80,
CCNA1, CCND1, CCNY, CD207, CDCA7, CDH2, CDK15, CDKN1C, CERK, CGNL1, CHMP1B, CHRAC1, CHRM5, CHRNA9, CHST1, CHST9, CLMN, CLSTN2, CMTM4, CNKSR3, COL1A2, COLEC12, COQ10A, COQ7, CORO1C,
CPE, CREB3L2, CRTAC1, CRYM, CTDSPL, CTNNA2, CXXC5, CYP27C1, CYRIA, DCX, DDC, DDX42, DEFB108B, DGKK, DMAC2L, DNAAF9, DNAJB5, DOP1B, DRGX, DUSP28, E2F8, EDIL3, EFHD1, EIF2AK3, EIF3L,
ELAVL1, ELL2, ELOVL2, EPPK1, ESYT2, FAM124B, FAM13A, FAM168B, FAM171A1, FAM219B, FARP2, FCRL1, FDFT1, FECH, FGF5, FHL2, FILIP1L, FMNL3, FOXO3B, FREM2, FZD1, FZD4, FZD7, GABARAPL1, GALNT11,
GAP43, GAREM1, GASK1B, GCG, GFPT2, GGTA1, GLRA1, GNB1, GNG2, GOLGA6L4, GPR137B, GPR3, GPR37, GPRASP2, GREM1, GRID2, GRM5, GSTM3, GYG2, H2AC21, HBEGF, HGSNAT, HNRNPA0, HNRNPA1, HPCAL4,
HS6ST2, ID4, IFT22, IGSF11, IPCEF1, IRF6, IRS2, ITGB8, JPT2, KBTBD11, KCNH1, KCNH8, KCNMB4, KCNQ3, KCTD10, KIAA1549, KIAA1671, KLF5, KLHDC8A, LAMA4, LANCL2, LARP4B, LDLRAD3, LGALS3, LHX9,
LMTK2, LONRF2, LRGUK, LRP8, LRRC4, LRRN1, LUZP2, MAGED4, MAMLD1, MAOA, MAP4K4, MAPKAP1, MARCHF3, MASP1, MATN2, MB21D2, MC4R, MEGF10, MGST3, MICAL2, MN1, MPV17L, MRAP2, MSRA, MT1F,
MTURN, MUC15, MYB, MYH10, MYO16, MYO1D, MYO1E, MYO5A, MYZAP, NANOS1, NAP1L3, NBEA, NBPF3, NDRG2, NEFL, NEFM, NEK10, NELL1, NFYA, NHS, NKX3-2, NPAS2, NRIP3, NSG1, NSG2,
NT5C1A, NUMB, NUP62CL, ORC6, P2RY13, PABPC4, PALM3, PAPLN, PBLD, PCDH10, PCDHAC1, PCDHAC2, PCDHB3, PCGF3, PCOLCE2, PDE7B, PHEX, PHF21B, PLAAT1, PLD5, PLEKHM3, PLPP5, PMEPA1, POU3F3, PPFIBP1,
PPP1R36, PPP1R3B, PRICKLE2, PRKCA, PRKCH, PRR16, PRR27, PRSS35, PRTFDC1, PSTPIP2, PTGER4, PTGIS, PTMA, PTPRC, PTPRE, RAB40B, RASSF2, RASSF3, RBM12, RBM24, RBM3, RD3, RERG, REXO5, RFFL,
RFLNB, RGS12, RHOB, RHOU, RNF125, RNF185, S1PR5, SACK1A, SACK1D, SAMD3, SAMD4A, SCNN1A, SDC4, SDSL, SEL1L3, SEMA6D, SERPINB8, SERPINE2, SERTAD4, SFXN2, SGK1, SH3BP5, SIK2, SIRPB1, SIRPG,
SLC10A4, SLC18A1, SLC1A2, SLC23A1, SLC25A21, SLC30A1, SLC30A10, SLC35E3, SLC8A3, SLC9D1, SLITRK2, SLITRK6, SMARCE1, SMYD3, SNED1, SNX30, SOAT2, SOX6, SOX9, SPATA31H1, SPRED2, SPRING1, SPTSSB, SRSF5, SRSF8,
SSTR3, ST6GAL2, ST8SIA2, STARD6, SUSD5, SWAP70, SYNJ2, SYT16, SYT2, TAF15, TAF5L, TAF7L, TCEAL4, TCEAL5, TCEAL6, TENM3, TET3, TFAP2B, TIAM1, TIAM2, TIMM23B, TIMP3, TJP2, TMEM18, TMEM200B,
TMEM229A, TMEM35A, TMEM87B, TMEM97, TMOD1, TMSB4X, TNFRSF19, TPM4, TRAF3IP2, TRAM2, TRIB2, TRNP1, TUBB6, TULP3, UBE2I, UBE3C, UHRF1, ULK2, UNC119B, USH2A, VCL, VDR, VSIG2, VSNL1, VSTM2A,
VSTM4, WDR33, WIPF1, WIPF3, WNT16, WSB2, XKRX, XYLT1, YBX2, ZBTB2, ZC3HAV1L, ZCCHC12, ZFTA, ZIC4, ZNF275, ZNF473, ZNF595, ZNF648, ZNF649, ZNF676, ZNF77, ZNF778, ZNF792, ZNF850, ZSWIM6
